# Carbidopa (monohydrate)_NCI-H661

Organism: Homo sapiens
Source: Harmonizome dataset Tahoe Therapeutics Tahoe 100M Perturbation Atlas
Set type: drug perturbation
Association: gene-drug perturbation associations by differential expression of gene following drug perturbation
Measurement: gene expression by RNA-seq

Carbidopa (monohydrate) perturbation in NCI-H661 cell line (Tahoe Therapeutics)

Increased expression (100):
- ZNF292 (zinc finger protein 292)
- ZFAND3 (zinc finger AN1-type containing 3)
- TSC22D2 (TSC22 domain family member 2)
- KMT2C (lysine methyltransferase 2C)
- TRIO (trio Rho guanine nucleotide exchange factor)
- ADAM9 (ADAM metallopeptidase domain 9)
- ZEB2 (zinc finger E-box binding homeobox 2)
- SRP54 (signal recognition particle 54)
- MTF2 (metal response element binding transcription factor 2)
- SPAG9 (sperm associated antigen 9)
- PPM1B (protein phosphatase, Mg2+/Mn2+ dependent 1B)
- SEMA3A (semaphorin 3A)
- PRKDC (protein kinase, DNA-activated, catalytic subunit)
- PRR16 (proline rich 16)
- AKAP9 (A-kinase anchoring protein 9)
- KDM6A (lysine demethylase 6A)
- MNAT1 (MNAT1 component of CDK activating kinase)
- PCBP2 (poly(rC) binding protein 2)
- NAMPT (nicotinamide phosphoribosyltransferase)
- PLPP1 (phospholipid phosphatase 1)
- PLEKHB2 (pleckstrin homology domain containing B2)
- CDC73 (cell division cycle 73)
- PUM2 (pumilio RNA binding family member 2)
- MLLT10 (MLLT10 histone lysine methyltransferase DOT1L cofactor)
- FIP1L1 (factor interacting with PAPOLA and CPSF1)
- FXR1 (FMR1 autosomal homolog 1)
- ACSL3 (acyl-CoA synthetase long chain family member 3)
- NFAT5 (nuclear factor of activated T cells 5)
- SEMA3C (semaphorin 3C)
- LUC7L3 (LUC7 like 3 pre-mRNA splicing factor)
- EVI5 (ecotropic viral integration site 5)
- PDS5B (PDS5 cohesin associated factor B)
- SREK1 (splicing regulatory glutamic acid and lysine rich protein 1)
- MB21D2 (Mab-21 domain containing 2)
- STAT3 (signal transducer and activator of transcription 3)
- PSME4 (proteasome activator subunit 4)
- ARHGAP15 (Rho GTPase activating protein 15)
- MIER1 (MIER1 transcriptional regulator)
- STRN3 (striatin 3)
- CPNE8 (copine 8)
- PABPC1 (poly(A) binding protein cytoplasmic 1)
- IGF1R (insulin like growth factor 1 receptor)
- GLS2 (glutaminase 2)
- PDGFC (platelet derived growth factor C)
- NCKAP1 (NCK associated protein 1)
- FNDC3B (fibronectin type III domain containing 3B)
- NPEPPS (aminopeptidase puromycin sensitive)
- TRPS1 (transcriptional repressor GATA binding 1)
- U2SURP (U2 snRNP associated SURP domain containing)
- INTS13 (integrator complex subunit 13)
- THOC2 (THO complex subunit 2)
- MON2 (MON2 regulator of endosome-to-Golgi trafficking)
- TBC1D12 (TBC1 domain family member 12)
- GPCPD1 (glycerophosphocholine phosphodiesterase 1)
- RBM26 (RNA binding motif protein 26)
- MYO10 (myosin X)
- ATP11B (ATPase phospholipid transporting 11B (putative))
- MED13L (mediator complex subunit 13L)
- ZNF207 (zinc finger protein 207)
- CAMKMT (calmodulin-lysine N-methyltransferase)
- ADGRL3 (adhesion G protein-coupled receptor L3)
- ECT2 (epithelial cell transforming 2)
- RIOK3 (RIO kinase 3)
- EIF5AL1 (eukaryotic translation initiation factor 5A like 1)
- CLASP2 (cytoplasmic linker associated protein 2)
- XPO1 (exportin 1)
- AHCTF1 (AT-hook containing transcription factor 1)
- RYBP (RING1 and YY1 binding protein)
- RASAL2 (RAS protein activator like 2)
- TCERG1 (transcription elongation regulator 1)
- TENM2 (teneurin transmembrane protein 2)
- RAPH1 (Ras association (RalGDS/AF-6) and pleckstrin homology domains 1)
- CLINT1 (clathrin interactor 1)
- RALGAPA1 (Ral GTPase activating protein catalytic subunit alpha 1)
- CMSS1 (cms1 ribosomal small subunit homolog)
- BAZ1A (bromodomain adjacent to zinc finger domain 1A)
- WDR43 (WD repeat domain 43)
- RFX7 (regulatory factor X7)
- LRPPRC (leucine rich pentatricopeptide repeat containing)
- PAXBP1 (PAX3 and PAX7 binding protein 1)
- TMEM64 (transmembrane protein 64)
- AP3B1 (adaptor related protein complex 3 subunit beta 1)
- NFKBIA (NFKB inhibitor alpha)
- IWS1 (interacts with SUPT6H, CTD assembly factor 1)
- ITGAV (integrin subunit alpha V)
- TRPC4 (transient receptor potential cation channel subfamily C member 4)
- FAM168A (family with sequence similarity 168 member A)
- RPL21 (ribosomal protein L21)
- SCN9A (sodium voltage-gated channel alpha subunit 9)
- SRPK2 (SRSF protein kinase 2)
- DIP2B (DIP2 acetate--CoA ligase B (putative))
- HIF1A (hypoxia inducible factor 1 subunit alpha)
- HNRNPH3 (heterogeneous nuclear ribonucleoprotein H3)
- ASXL1 (ASXL transcriptional regulator 1)
- SOX5 (SRY-box transcription factor 5)
- LAMP2 (lysosome associated membrane protein 2)
- NDUFV2 (NADH:ubiquinone oxidoreductase core subunit V2)
- GPBP1 (GC-rich promoter binding protein 1)
- TMEM123 (transmembrane protein 123)
- RNF130 (ring finger protein 130)

Decreased expression (100):
CDH6, COL11A1, HSPA5, VIM, IMMP2L, TMSB10, GAPDH, HSP90B1, RPS16, PCDH9, ACTG1, CTNNA3, RPS8, WSB1, ERBB4, RPS6, TPT1, GNAS, HSP90AA1, LDHA, ZC3HAV1, MDK, PTMA, ENO1, RPLP1,
LOC102724023, LAMC1, AHNAK, SOX2, COL3A1, RPL11, RPL35A, ID1, FTL, MYL12B, PDIA3, PGK1, CALR, SFRP4, ADGRV1, NEBL, RPL37, RAD51B, THBS1, RACK1, RPS3, CNRIP1, PSMA7, H1-0, PCLO,
P4HA1, SLIT2, RPL19, BNIP3, SF3B2, MARCKS, EIF4G3, HECTD1, RPS2, RPL7A, IRF2BP2, MYL12A, HMCN1, LIMS1, CAVIN1, DYNC2H1, SMURF2, YWHAB, SIPA1L1, SIK2, MACF1, RPS19, MYADM, RPL34, ARF1,
RPLP0, COL1A2, UBE2G1, RPL30, ITGB1, HSPA9, RPL32, NACA, ANXA1, RPL36, SLC44A5, CCT5, TTC3, HMGA2, RPS25, SREBF2, ARFGEF1, S100A9, EEF2, PTGES3, RPL28, PITPNC1, CTNNA2, WASF2, SERF2
